# GSE171837 0 V 3 BORTEZOMIB HUMAN (part 2 of 2)

Organism: Homo sapiens
Source: Enrichr library RummaGEO DrugPerturbations 2025
Set type: genes differentially expressed after treatment with a drug or compound
Resource: https://rummageo.com/

Up-regulated or higher, continued:
MTMR1, RNASEH1, PLEKHA7, SLC71A2, GMNN, PHYH, MYO1G, PRMT2IP, OSGIN2, ZBED1, TMEM250, SLC25A1, NEMP2, ASPM, PACS2, ADCK2, SPAG5, HOXB9, SIDT1, CDC6, ARL6IP4, SAP30, RAVER2, IGSF8, PLA2G12A,
CDH17, TERT, KCTD12, ABCB10, TNFAIP3, ATAD3A, PWP2, CCDC141, SLC25A3, LRBA, STK26, IKZF1, ZNF318, HACD2, IRF1, DGKE, FAM78A, SFXN1, ATP5F1A, GLCCI1, TMT1A, MSL1, RFC2, CASP2, SIAE,
SPIB, GLIPR2, STK24, MRPS26, BCOR, GAS6, TMSB4X, TUBG1, PPARGC1B, MAPK1, SREBF1, VIM, ARHGAP23, HADH, BRCC3, PLSCR3, FMNL1, OIP5, TCF7L2, ACTN1, SIMC1, ATP5MC3, FBXO41, SEPTIN8, UCP2,
NNT, GALE, ATP11C, ANP32A, TMEM64, ATP13A3, FANCE, PGM1, STAT1, SRSF2, LAGE3, KLF16, CCNA2, METTL26, PKN1, SDC1, REPIN1, PARVB, JAKMIP1, SUSD3, TKT, GRM3, RAD50, DYNC2I2, ANLN,
LRRK1, NUP160, NPM3, TTLL12, PRIM1, TEC, ARHGAP30, CARMIL1, LRFN4, CSK, AKAP11, ASAP1, TPRN, FAAP100, UBAC2, GLDC, RFWD3, RRS1, DNMT3B, RAD51D, EPS8L2, HNRNPA0, TBC1D14, LMBR1, IFNAR2,
POMK, CNBP, ARHGEF2, PARP12, SPRY1, DHRS11, MCM3, DHFR, STK17B, ERCC6L, TMEM201, TMEM123, ADO, KHDRBS3, SAMD10, RFC4, CORO1A, XRCC2, CDCA7, TRERF1, HGH1, MCM8, FBN1, HNRNPD, CHPT1,
NOC4L, PHF7, MRPS34, GK5, CAMKV, SYNPO, ESYT1, MYO1E, PDLIM1, CHD1L, RUVBL1, UBXN2A, SF3B2, ACTL6A, ALMS1, SLC5A6, PRDX4, BRIP1, ALDH1B1, RHOBTB2, LY6E, SLC35B2, GTPBP3, BTN3A2, RUMY3,
ZBTB14, SET, OPN3, TLE1, ABCG2, THAP11, LRRC8C, SYNJ2, CDC7, UHRF1, PCYOX1, LNPEP, DDN, HAUS7, ERMP1, CYP2U1, FUT8

Down-regulated or lower (1432):
AAK1, AAR2, AARS2, AASS, ABCA5, ABCB1, ABCB6, ABCB8, ABCD4, ABHD16A, ABHD17B, ABHD2, ABHD3, ABHD4, ABRAXAS2, ACADVL, ACAP2, ACIN1, ACOT13, ACOX1, ACTG1, ACTR1A, ADAM17, ADAM9, ADCY7,
ADM2, ADPGK, ADPRM, ADRM1, AFF4, AGAP5, AGAP6, AGTPBP1, AHRR, AHSA1, AIM2, AKAP17A, AKAP8L, AKAP9, AKIRIN2, AKT1S1, ALKBH5, ALKBH6, ALPK1, ALS2, AMPD3, ANK2, ANKHD1, ANKHD1-EIF4EBP3, ANKRD11,
ANKRD23, ANKRD28, ANKRD39, ANKRD49, ANKZF1, ANP32E, ANXA1, ANXA2, ANXA7, AP1G1, AP2B1, AP3S2, AP4B1, AP5B1, AP5Z1, API5, APOBEC3B, APOBEC3D, APOL1, APOL2, APOL6, APOOL, ARF4, ARFGAP1, ARHGAP9,
ARHGDIB, ARHGEF6, ARID3B, ARID4B, ARK2N, ARL8A, ARMCX3, ARPP19, ARRDC3, ARSA, ASB7, ASB8, ASCC1, ASF1A, ASH1L, ASIC3, ASNS, ASXL1, ATF3, ATF4, ATF5, ATF6, ATF6B, ATG12, ATG13,
ATG14, ATG2A, ATG2B, ATG4A, ATG9A, ATL1, ATOSA, ATOX1, ATP10D, ATP2A2, ATP6V0A1, ATP6V1A, ATP6V1B2, ATPAF2, ATXN7L3B, AZIN2, B4GALNT1, B4GALT3, BABAM1, BAG2, BAG3, BAZ2A, BAZ2B, BBC3, BBIP1,
BBS12, BBS4, BCAN, BCAP31, BCL11B, BCL2L1, BCL2L13, BEST1, BICD1, BIN1, BIRC3, BIRC6, BLMH, BLOC1S2, BLOC1S6, BLVRB, BLZF1, BNIP1, BNIP3L, BOD1L1, BRD2, BRD8, BRF2, BRIP1, BRWD3,
BSCL2, BSDC1, BTBD3, BTBD9, BTG2, BTG4, C16orf46, C6orf62, C9orf72, CALCOCO1, CALCOCO2, CALR, CAMK2G, CAMLG, CANX, CAPNS1, CARD8, CARS1, CASP4, CASP8, CBLL1, CBX6, CC2D1B, CCDC126, CCDC159,
CCDC174, CCDC186, CCDC47, CCDC82, CCDC88B, CCL3, CCL3L1, CCL4, CCL4L2, CCNC, CCNG2, CCNK, CCNL1, CCNT2, CCPG1, CCR7, CCSER2, CD28, CD80, CDC123, CDC23, CDC37, CDC37L1, CDC40, CDC42SE1,
CDH23, CDK11A, CDK7, CDKN1B, CDKN1C, CDPF1, CEBPB, CEL, CEMIP2, CENPC, CENPT, CEP126, CEP128, CEP170B, CEP290, CEP70, CEP89, CFAP119, CFAP47, CFAP70, CFAP73, CFLAR, CGRRF1, CHAC1, CHD8,
CHI3L1, CHIC2, CHMP2B, CHMP5, CHORDC1, CHPF2, CIRSR, CLASP1, CLASRP, CLCC1, CLCN3, CLCN6, CLDN12, CLDN15, CLDND1, CLEC1B, CLEC7A, CLIC2, CLK3, CLK4, CLN5, CLN8, CLPB, CLTB, CLTC,
CLU, CMPK1, CNOT4, CNPY4, COL11A2, COL6A3, COLEC11, COLQ, COPA, COPB2, COPS2, COQ10B, CORO6, COX19, COX6C, COXFA4, CPEB2, CPEB4, CPNE2, CRBN, CREBRF, CREBZF, CRELD2, CREM, CRIM1,
CRIPT, CRLF2, CRTC2, CRY2, CRYBG1, CRYZL1, CSDE1, CSNK1A1, CSNK1G1, CT45A1, CTIF, CTNNA1, CTNND1, CTR9, CTSD, CTSK, CUL4B, CUL7, CWC22, CWC25, CWC27, CWF19L2, CYB561D2, CYB5R1, CYLD,
CYP19A1, CYTH2, CYTIP, DCAF8, DCP1A, DCTN2, DCTN3, DCTN4, DCTN6, DCUN1D3, DDIT3, DDIT4, DDRGK1, DDX27, DDX47, DDX5, DEDD2, DENND4C, DERL1, DGKG, DHDDS, DHX38, DIAPH1, DIO2, DLG5,
DLGAP3, DMAC2, DNAJA1, DNAJB1, DNAJB11, DNAJB14, DNAJB2, DNAJB4, DNAJB6, DNAJB9, DNAJC18, DNAJC2, DNAJC3, DNAJC7, DNAJC8, DNTTIP2, DOK1, DOK4, DOLPP1, DPH3, DQX1, DRC3, DRC4, DSCAM, DST,
DTD1, DUSP12, DUSP16, DUSP5, DUSP8, DVL3, DYNC1H1, DYNC1LI1, DYNC1LI2, DYRK1B, E2F6, EAF1, EAPP, ECI2, ECPAS, EDA2R, EDEM1, EEF1A1, EEF1B2, EEF1G, EEF2, EEIG1, EID3, EIF1, EIF2A,
EIF2AK3, EIF3E, EIF3F, EIF3G, EIF3H, EIF3L, EIF4A2, EIF4B, EIF4E3, EIF5, ELAPOR2, ELF3, ELMOD3, EMG1, EML5, EPB41, EPG5, EPM2AIP1, ERCC8, ERN1, ERO1B, ESRP1, EXOC7, EXOC8, EYA3,
EZH1, FAAH2, FAF2, FAM117A, FAM204A, FAM219A, FAM229A, FAM32A, FAM53C, FAM8A1, FASN, FASTKD5, FBRS, FBXO30, FBXO32, FBXO38, FCHSD1, FERMT3, FGD3, FGF23, FHIP2A, FLAD1, FLYWCH1, FNBP4, FNDC3A,
FNDC3B, FOS, FRK, FRRS1, FRS2, FTH1, FTL, FXR1, FZR1, GAB2, GABARAPL1, GADD45A, GAPDH, GARS1, GATAD2B, GCC1, GCLC, GCLM, GCNA, GCNT2, GDF15, GDNF, GGCX, GGN, GGNBP2,
GGT1, GHITM, GLIPR1, GLRX, GMFB, GMPR2, GNPDA1, GNPDA2, GNRH1, GOLGA2, GOLGA3, GOLGA6L4, GOLGA6L9, GOLGB1, GOLPH3L, GON4L, GORAB, GPAT3, GPATCH1, GPATCH2, GPATCH2L, GPATCH3, GPR107, GPR15, GPR75,
GPX3, GRIPAP1, GSR, GSTP1, GTF2B, GTF2F1, GTF3C5, GTPBP2, H1-10, H2AC19, H2BC21, H2BC4, H3-3B, H4C15, HAPSTR1, HARS1, HBE1, HBP1, HCFC2, HCN2, HELB, HELZ, HERPUD1, HEXA, HEXIM1,
HFE, HGS, HIF1AN, HLA-C, HMGN4, HMGN5, HMOX1, HNRNPA1, HSD17B12, HSP90AA1, HSP90AB1, HSP90B1, HSPA13, HSPA1A, HSPA1B, HSPA5, HSPA6, HSPA8, HSPA9, HSPD1, HSPH1, HUWE1, HYOU1, IARS1, IBTK,
ICAM1, ID2, IDE, IDH1, IDS, IER3, IFI16, IFI44, IFIH1, IFIT1, IFIT2, IFIT3, IFIT5, IFITM10, IFNGR1, IFRD1, IGBP1, IGHMBP2, IGSF1, IKZF5, IL10RA, IL15, IL23A, ILRUN, ING4,
INHBC, INHBE, INO80B, INO80D, INTS4, IP6K2, IQGAP1, IREB2, IRF2BPL, IRGQ, ISCA1, ISG20, ITGA10, ITGAV, ITGAX, ITPKC, JKAMP, JMY, JUN, JUND, KANSL1, KAT7, KATNIP, KBTBD8, KCMF1,
KCND1, KCNH1, KCNN3, KCNN4, KCTD10, KCTD20, KCTD5, KCTD7, KCTD9, KDM2A, KDM3A, KDM4A, KDM5B, KDM5C, KDM6A, KDM6B, KHDC4, KIAA0232, KIAA0319, KIAA0513, KIAA1143, KIAA1191, KIAA1217, KIDINS220, KIF21A,
KIF21B, KIZ, KLF3, KLF6, KLHL20, KLHL21, KLHL3, KMO, KMT2C, KMT2D, KRTAP11-1, LAMP2, LAPTM4A, LARP4, LASP1, LCA5, LCP2, LENG8, LGALS3, LGALS8, LGALS9C, LIMK1, LIMS1, LIN37, LIN54,
LIN9, LINS1, LIPH, LMBR1L, LMNA, LNPK, LOC112694756, LONP1, LPIN1, LPXN, LRP10, LRRC1, LRRC2, LRRC37B, LRRC69, LRRFIP2, LRSAM1, LSG1, LUC7L, LURAP1L, LY96, LYSMD1, LYSMD3, MACO1, MAFF,
MAFG, MAGEA10, MAGT1, MAN1A2, MAN2B1, MANF, MAP1LC3B, MAP1LC3B2, MAP2K3, MAPK6, MAPK8IP3, MAPRE2, MAPRE3, MARCHF7, MARS1, MAST4, MBD1, MBD4, MBNL2, MDM2, MED13, MED15, MED23, MED31, MED8,
MEPCE, METTL4, MFN1, MFSD11, MGAT4B, MICU1, MIDN, MKRN2, MLLT11, MMADHC, MNMIP1, MOK, MORC3, MORF4L1, MORF4L2, MOSPD1, MPHOSPH10, MPHOSPH8, MPZL3, MRNIP, MRPL10, MRPL9, MRPS22, MSN, MSRB1,
MTHFR, MTMR11, MTMR7, MTO1, MTRR, MTX1, MX1, MXD1, MXD4, MYG1, MYL6, MYL6B, MYO18B, N4BP2L2, NAA25, NABP1, NACA, NAMPT, NAP1L1, NAPB, NARS1, NAT8, NAXD, NBAS, NBPF10,
NBPF11, NBPF12, NBPF14, NBPF19, NBR1, NCF2, NCKAP1, NCKAP1L, NCOA7, NCSTN, NDEL1, NDRG1, NDRG4, NDUFAF7, NDUFB9, NECAP1, NEK1, NF1, NFAT5, NFE2L1, NFE2L2, NFKBIZ, NGLY1, NIBAN1, NIPAL3,
NIPBL, NIT2, NKAPD1, NLRP1, NLRP11, NLRP2, NLRP7, NMT1, NOP53, NPC1, NPEPPS, NPIPA8, NPIPB12, NPIPB3, NPIPB5, NPLOC4, NQO1, NQO2, NR1H2, NRAS, NRDC, NRDE2, NSFL1C, NSMAF, NT5C2,
NTNG2, NUCB1, NXF1, NXPE3, OASL, OAZ1, ODR4, OFD1, OPTN, OR10A6, OS9, OSBP, OSBPL2, OSBPL3, OSBPL7, OSER1, OSGIN1, OTUD5, OTULIN, OXR1, P4HA2, P4HB, PABPC1, PABPC1L, PAFAH1B1,
PAIP2, PALLD, PALS1, PANX2, PARP14, PARP4, PASD1, PBXIP1, PCDHA6, PCGF1, PCSK5, PCSK7, PCYT1A, PDCD4, PDE12, PDE1B, PDIA3, PDIA4, PDPK1, PELO, PER1, PEX11A, PEX19, PEX3, PFDN4,
PFDN5, PGPEP1, PHACTR4, PHF1, PHF11, PHKB, PHKG2, PHTF1, PI4K2A, PI4KB, PIH1D2, PIK3C3, PIK3CG, PIK3IP1, PIM2, PIM3, PIP5KL1, PIR, PITRM1, PKM, PLAA, PLBD2, PLCXD2, PLEK, PLEKHB2,
PLEKHM1, PLEKHM3, PLEKHO2, PLPP5, PLRG1, PNISR, PNPLA8, PNRC1, POC5, POFUT2, POLK, POLR2A, POLR2C, POLR3C, POLR3E, POLR3F, POMP, POU2AF1, PPFIBP1, PPHLN1, PPP1R10, PPP1R11, PPP1R15A, PPP1R18, PPP2CB,
PPP2R5B, PPWD1, PRCC, PRDM2, PRDX1, PRICKLE2, PRKAB2, PRPF3, PSAT1, PSMA1, PSMA2, PSMA3, PSMA4, PSMA5, PSMA6, PSMA7, PSMB2, PSMB3, PSMB4, PSMB5, PSMB6, PSMB7, PSMC1, PSMC2, PSMC3,
PSMC4, PSMC5, PSMC6, PSMD1, PSMD11, PSMD12, PSMD13, PSMD14, PSMD2, PSMD4, PSMD6, PSMD8, PSME4, PSPH, PTGES2, PTPN23, PUS3, PXDN, PYDC1, QPRT, QRICH1, RAB18, RAB21, RAB2B, RAB39B,
RAB3GAP1, RAB5A, RAB5B, RAB5IF, RAB9A, RABGGTB, RACK1, RANBP10, RANBP2, RARS2, RASAL3, RASSF6, RB1CC1, RBBP6, RBM11, RBM12B, RBM26, RBM39, RBM48, RBM5, RBSN, RDH11, RELCH, REXO2, RFFL,
RGS1, RGS2, RHEBL1, RIC8A, RICTOR, RIOK3, RIPK3, RLF, RLIM, RNASEL, RND1, RNF10, RNF11, RNF111, RNF115, RNF122, RNF13, RNF181, RNF25, RNF6, RNF7, ROM1, RPAP3, RPL10A, RPL11,
RPL12, RPL13A, RPL14, RPL15, RPL17-C18orf32, RPL18, RPL19, RPL21, RPL22, RPL23, RPL26, RPL27A, RPL28, RPL3, RPL30, RPL32, RPL35A, RPL37, RPL37A, RPL39, RPL4, RPL41, RPL5, RPL6, RPL7,
RPLP0, RPLP1, RPRD2, RPS11, RPS12, RPS13, RPS14, RPS15A, RPS18, RPS19, RPS20, RPS23, RPS24, RPS25, RPS27, RPS27A, RPS3, RPS3A, RPS4X, RPS5, RPS6, RPS6KC1, RPS7, RPS8, RPS9,
RPSA, RRAGC, RRP12, RSAD2, RSL24D1, RSRC2, RTCA, RTCB, RTN3, RUFY2, RUNX1, RXRB, S100A11, SACK1G, SAGE1, SAMD4B, SAMD8, SAMD9, SAMD9L, SAP30BP, SAR1A, SARAF, SARS1, SART3, SCN4A,
SCPEP1, SDCBP, SDE2, SEC13, SEC22B, SEC24D, SEC61A1, SECISBP2L, SEL1L, SEL1L3, SELENOK, SEM1, SERINC1, SERINC3, SERPINB8, SERTAD1, SERTAD3, SESN2, SETD5, SETX, SF3B1, SFTPA2, SFXN5, SGK1, SGSH,
SGTA, SGTB, SH3BGRL3, SH3BP5L, SHC1, SIRT2, SKP1, SLAMF7, SLC10A7, SLC1A5, SLC25A37, SLC25A44, SLC25A51, SLC25A6, SLC26A11, SLC2A3, SLC30A7, SLC38A1, SLC38A2, SLC38A6, SLC3A2, SLC4A1AP, SLC51A, SLC6A9, SLC7A11,
SLC7A5, SLC9A9, SLCO2B1, SLMAP, SLTM, SLU7, SMARCD1, SMCR8, SMIM10L1, SNIP1, SNRPD3, SNRPN, SNX10, SNX11, SNX13, SNX16, SOCS3, SOD1, SON, SOX5, SP100, SPATA31G1, SPATS2, SPHK2, SPPL2A,
SPRED3, SPRR1A, SPRR2D, SPSB1, SPTA1, SPTAN1, SPTLC2, SPTY2D1, SQOR, SQSTM1, SRFBP1, SRGN, SRSF5, SRSF6, SRXN1, SSX4, SSX4B, ST13, ST3GAL6, ST6GALNAC6, STAM, STAT2, STIP1, STK11IP, STK40,
STRN3, STX12, STX16, STX5, STYK1, SUCO, SUDS3, SUGT1, SULT1A1, SULT1A3, SUPT5H, SUPT6H, SUPT7L, SUPV3L1, SURF4, SYF2, SYNJ1, SYNRG, SYT12, SYTL1, SZT2, TAF13, TAF1D, TAF2, TAF7,
TAF9, TALDO1, TANGO2, TAX1BP1, TBC1D15, TBC1D17, TBC1D20, TBC1D23, TBC1D3L, TBCA, TBCE, TBK1, TBR1, TCAF2, TCEA1, TCF7, TCP1, TELO2, TEP1, TEPSIN, TERF2IP, TES, TESK1, TET2, TEX14,
TFDP2, TFE3, TFG, TFIP11, THEMIS2, THG1L, TIPRL, TIRAP, TJAP1, TLR1, TLR6, TLX2, TM2D2, TM2D3, TMBIM1, TMBIM6, TMCO1, TMEM115, TMEM140, TMEM161A, TMEM167B, TMEM205, TMEM208, TMEM255A, TMEM41B,
TMEM50B, TMEM59, TMEM87A, TMF1, TMTC3, TMUB2, TMX3, TNFAIP8L2-SCNM1, TNFRSF10B, TNFRSF1A, TNFSF9, TNIP1, TNKS, TNKS2, TOPORS, TOR1AIP2, TOX4, TP53BP1, TP53INP1, TPM3, TPP2, TPT1, TRAF6, TRANK1, TRAPPC2,
TREML4, TRIB3, TRIM37, TRIM38, TRIM5, TRIP12, TRMT10A, TRMT112, TRPV3, TSC1, TSC22D2, TSC22D3, TSPYL2, TSSK3, TTBK2, TTC1, TTC21B, TTC28, TTC33, TTLL3, TTLL7, TUBA1A, TUBA1C, TUBA4A, TUBB2A,
TUBB4A, TUBB4B, TUBE1, TUFT1, TUT7, TXN2, TXNDC9, TXNIP, TXNL1, TXNRD1, TYW3, UBA52, UBALD1, UBB, UBC, UBE2H, UBE2K, UBE2L3, UBE2Z, UBE4A, UBE4B, UBFD1, UBOX5, UBQLN1, UBR1,
UBR2, UBR3, UBR4, UBXN4, UBXN8, UCHL1, UFC1, UFD1, UFM1, ULK1, UNC45A, UNKL, UPF3B, UPP1, USF1, USP14, USP15, USP38, USP47, USP5, VAMP1, VASP, VBP1, VCF1, VCP,
VCPIP1, VCPKMT, VDAC3, VEGFA, VEZT, VIPAS39, VMP1, VPS11, VPS26A, VPS29, VPS37A, VPS39, VPS45, VPS4B, VPS50, VSIG2, VWA5A, VWA7, WAC, WAPL, WARS1, WBP1, WBP2, WDR19, WDR26,
WDR44, WDR45, WDR48, WDR83OS, WIPF1, WSB1, WWP1, XAB2, XRN1, YBX3, YIPF5, YKT6, YPEL5, YWHAG, ZACN, ZBED6, ZBP1, ZBTB10, ZBTB17, ZBTB40, ZBTB43, ZBTB49, ZBTB7B, ZC3H12A, ZCCHC17,
ZCCHC8, ZDBF2, ZDHHC17, ZEB1, ZFAND2A, ZFAND3, ZFAND5, ZFC3H1, ZFP36, ZFP36L1, ZFP37, ZFR, ZFYVE1, ZKSCAN1, ZKSCAN8, ZMYM5, ZNF10, ZNF142, ZNF165, ZNF175, ZNF189, ZNF195, ZNF197, ZNF222, ZNF224,
ZNF227, ZNF235, ZNF26, ZNF277, ZNF292, ZNF3, ZNF329, ZNF331, ZNF335, ZNF384, ZNF417, ZNF426, ZNF461, ZNF473, ZNF484, ZNF547, ZNF548, ZNF615, ZNF654, ZNF655, ZNF674, ZNF71, ZNF75D, ZNF761, ZNF770,
ZNHIT1, ZRANB2, ZRSR2, ZSCAN20, ZSCAN26, ZSCAN30, ZSWIM8

Study: GSE171837
